# SLK knockdown 96h A549

Organism: Homo sapiens
Source: Enrichr library L1000 Kinase and GPCR Perturbations
Set type: genes differentially expressed after knockdown, knockout, mutation or overexpression of the named gene
Resource: https://clue.io/

Up-regulated or higher (300):
EIF5B, PPAN, TCL1B, CTIF, WNT11, PMS2P4, VPS11, DRD3, KRTAP2-4, DGKG, PSG1, TACR1, LETM1, WRNIP1, DRG2, GUCY2D, FLJ13224, INO80B, MAPKBP1, ZNF549, KRTAP4-7, ACVR1B, KCNK15, LCOR, GH2,
ZNF614, ZKSCAN5, NENF, TRPC5, LOC92249, PVT1, HNF4G, EMC1, C2CD3, AVPR1B, CRYBA1, MIER2, DHRS12, ZNF276, BAZ2B, SLC6A2, CAPN10, GPR173, VPS13D, EPS15L1, ASIC2, CDX2, GHSR, CCDC82, AVP,
NPHP1, PRKN, MUSK, CD300C, FAM204A, TCL6, KISS1, PKNOX2, IGH, TSC22D2, SPIN2A, TNNI3K, SLC25A42, DCAF13, SLC4A5, LIG4, CEP41, NCBP3, ZIC4, DPP6, ATPAF2, RBM26, DISC1, TUBGCP4, TBX6,
ABCC10, RRP12, ARHGEF15, LOC730227, RORB, PRKAG2, LOC100130354, AGGF1, SH3GL1, LAMB4, GNG13, LPCAT4, ARSD, NAG18, SHH, GPR50, FOXD2, PHLPP2, PRDM13, IL21, ALDH5A1, NABP1, FSHB, C6orf15, CLOCK,
WNT2B, TRPC7, ATXN3L, HES2, SPATA31C2, RXFP3, PCNX2, NR5A1, FBXL8, RPL37, TRMT44, STX6, SLC22A17, GPR4, EVI5, PHF20L1, RRN3P1, MORC2, RAB3GAP2, TNR, LRAT, HLA-DRB4, DOCK5, TMEM151B, GRM8,
TRAV8-3, INPP5K, TAS2R13, GRID2, TAOK2, TNKS2, B3GALT5, AHDC1, GGT5, OR2F1, ARFGEF1, R3HDM1, IKZF1, KRT37, RBMXL2, CADM4, SAA3P, NOL10, SIN3B, PDE12, ADAM18, RUBCN, PRKD1, RARB, MAPRE2,
RASGRF1, MMP26, QTMAN, TTC9, AQR, LATS1, AP4E1, SLC2A11, DDX19A, SLC49A3, CARD9, ERC2-IT1, ADRA1A, ZNF154, ZNF79, SNX29P2, TTC22, STAT5A, ACAP2, TRAF3IP2, PTCH2, OR7C1, PBOV1, ITSN1, GPR135,
SIX6, GPX5, OGFOD3, MOS, CHD7, ELF4, TFIP11, PCYT1A, MYO7B, SLC7A5, UBIAD1, ZNF34, ASCL2, MAPK11, OR2J2, GUCY2C, TAS2R7, KIF26B, MOCS3, HTR1E, CCDC85C, CIITA, ACOT11, ULK4, MIP,
RPL7, MED20, CHRNB3, CPLANE1, ASMTL-AS1, OR1F2P, TNFRSF9, OR7A17, MYB, COX10, WNT1, CADPS, NPY2R, ZNF343, SUGP1, GRIA1, MAU2, TTLL5, TRGV5, PDCD11, WNT3, GH1, KIF25-AS1, SIGLEC8, HUS1,
URB1, UBE3A, MMP24, ZFY, CALML3, DOCK9, SRPK1, ZNF132, DFFB, ZNF205-AS1, CYLC1, PFN1, C5AR2, IL17A, LILRP2, IFNA6, SOX15, PHF8, SLC7A4, NRIP2, LOXL2, CPLANE2, PDE6H, PCDHGC3, SOCS1,
SCARB1, DPF3, TNFSF11, RIT2, RAB40A, ADAM3A, HS3ST3B1, LRCH1, NUFIP1, MYBBP1A, FBXO22, FCGR1A, LILRA1, CRYBB2P1, NUMB, DLC1, KIAA1549L, CD68, GPR75, ZNF324, CLCN2, CSPP1, HOXA1, TEX41, SIM1,
TRPM1, SCIN, XCR1, OR10H2, RAPGEF3, HCRTR1, GCM1, VENTXP1, H2AC4, LINC00474, TLR4, OR1E1, SLC2A4, TP53AIP1, MARK2, KRTAP1-3, SMG6, KCNC1, HABP4, STK38, FGF20, PCDH11X, DAGLA, TTTY2, TPT1P8

Down-regulated or lower (300):
NUP214, KIF4A, SLC66A1, HDAC11, GSK3A, TSR3, ABI2, CFAP410, CCDC40, UCP3, FOXM1, BMP3, CCT8L2, ADNP2, INE1, CFAP70, PLA2G3, ACTL7B, LDHAL6B, ANTXR1, PSMC3IP, DLX2, SAP30, MACROH2A2, PROZ,
ZSCAN12, PIGO, KYAT1, HMGB3P1, LRRC20, HCN2, NCAPG, ZSCAN5A, KCNA4, OAZ1, MYBPC3, ARHGAP33, OR1F1, CHRNA10, HMGXB4, MAPK1, MXD3, MADCAM1, CREBBP, AGTR2, SLCO5A1, SIGLEC5, AKAP4, LOC441601, ZNF8,
AUNIP, ANKMY1, BIRC5, NBR2, MBD3, LMO1, DNTTIP2, TCF3, CSNK1G1, HTR6, CACTIN, LMX1B, ASIC1, CACNA1I, FLJ11710, CIC, SEC14L4, ABCA7, PLK4, ELP6, SDHB, NCAPH, GTPBP3, CCT8, SPAG5,
TGFBI, HEMK1, SLC24A1, KCNG1, RAB28, CYP2A7P1, ZCWPW1, GABARAP, FGF6, KIF15, TROAP, RPSA, HJURP, TEDC2, GRIK5, DYRK1A, FXYD7, CENPO, ADGRE3, TUB, DNAJC22, PLSCR1, FBXO24, ESRRA, RAD51,
CENPF, CHAF1B, PRSS1, TONSL, ATAD5, CLDN9, CDC25B, PKMYT1, PHF24, NRF1, HOXC11, EPOR, GEMIN7, FNDC11, RAD51B, PAGR1, ACADS, NEK2, CHRNA2, NUP54, GJA8, H2AP, BCL7C, STX2, PGK2,
IBA57, SPEF1, HIRIP3, NACA2, HNRNPM, TADA3, MKI67, PRRG3, KIF20B, HNF1B, KIF2C, DTNB, CHMP2B, OCEL1, ARR3, TOP2A, AMBP, NKX6-1, ACRV1, KSR1, NR2F6, GOLGA2P5, TFAP4, CACFD1, LEMD3,
ASIC4, TLX1, TTK, LILRB3, MOSPD3, CENPM, DEF6, DKKL1, FOXH1, B4GALT2, ZNF280B, POLD1, PRSS53, PPP2R5C, LYZL6, ZDHHC17, DSCC1, ORC6, TOP3A, VRK1, S100A6, HMMR, MAPKAPK5-AS1, MTMR8, GTF2A1,
EIF4G2, CDKN2A-AS1, PKNOX1, BRSK2, DARS2, ZNF236, TRMO, DCAF1, FOXJ1, ANGPT4, CPNE6, N4BP2L2-IT2, STUB1, MKRN7P, FANCC, IGLV6-57, CHMP4A, DDO, DDX28, GIPR, PDHA2, DCAF11, PIN1P1, SPSB3, CHRM4,
CPB2, NR6A1, CDKL3, NCAPH2, COQ7, NECTIN1, LOC100507424, KCNQ3, KCNJ14, PROP1, AGFG2, NEIL3, PHF7, C1orf159, E2F1, NFKBIB, MNX1, NPAS1, PSPN, HTR4, IL37, SHCBP1L, UBE2C, DCAF15, LOC81691,
NFX1, CACNA1F, NKX3-2, CDC25C, PPP5C, CCDC57, TNP1, KCNAB3, ZBTB5, MYCL, TRBC2, HFE, IRGC, DKFZP434A062, GSTT4, RCAN3, POLR3F, CHAT, GCNT4, CEP97, S100A13, IKZF4, BRAF, CDK1, CEBPB,
KIR2DL1, CCDC28B, CCHCR1, TPSD1, EFCAB11, KIF22, SLC25A23, FANCA, CWF19L1, GABRR2, IGHG1, SLC11A1, TRAIP, STIL, ERI2, CDKL2, INCENP, WDR62, MUC8, UPK3A, CEMP1, LOC254896, OPRL1, TMEM209, RECQL5,
GUCA1B, RPL23AP53, PTPRS, MEPE, ONECUT2, BRCA2, PKD2L1, ATG10, KAT8, FBXO41, FBXO5, BUB1, TRPM8, NOCT, CHAF1A, SOX4, GPR107, PGRMC1, LENEP, SEMA7A, XRCC3, HROB, GTSE1, ATP6V0A2, ETAA1
